Organism: Homo sapiens
Source: Enrichr library RNAseq Automatic GEO Signatures Human
Set type: genes differentially expressed between conditions of a GEO RNA-seq study

Up-regulated or higher (250):
ABCA3, ABCG1, ACTN2, ADAMTS9, ADCY1, ADCYAP1R1, ADPRH, ADPRHL1, ADSS1, AFF3, AK4, AMPD3, ANKHD1, ANO4, ANO9, ANOS1, ARAP2, ASS1, ATP6V0A1, ATP6V0A2, BCAS4, BEGAIN, BEX2, BKGD, BNIP3P4,
BOD1L1, BRAP, C1QTNF1, C2orf72, CCL20, CCT6A2P, CDC42BPG, CDC42EP3, CDO1, CEP68, CEP72, CERS1, CERS6, CH17-53B9.2, CHMP4B, COBL, CPEB1, CPLX2, CREG1, CRISPLD2, CTSF, CXCL16, CXCR6, CYFIP2, DCP1A,
DDAH1, DDX10, DENND2C, DEPTOR, DHX40, DLC1, DNAAF11, DNAH1, DNAH17, DNAJC18, DNMT3A, DOCK7, DPCD, DRC4, DYRK3, EFL1, EPCAM, ERO1B, FAM167A, FAM186B, FAM86B1, FBXL20, FBXO25, FBXO32, FBXW8,
FEZ1, GABRA2, GALNT16, GARNL3, GAS6, GCH1, GFI1, GFM2, GLP2R, GNS, GPHRA, GPR157, GPRC5C, GSAP, HACL1, HBEGF, HLA-H, HOOK2, HSPBAP1, ICA1L, ICOSLG, IFFO2, IL17RA, IL18BP, IL18R1,
ILDR2, INPP1, IRAK2, ITGAM, ITGB2, JMY, KAZN, KCNAB2, KCTD13, KIAA0753, KIF13B, KLF15, KRT7, KRTAP2-3, LGALS8, LRP5L, MAP3K5, MATN3, MCCC1, MED12L, MELTF, MFAP1, MMP13, MNAT1, MOB3C,
MOCS1, MORN2, MORN4, MUC20, MXI1, MYC, NATD1, NBPF26, NEURL3, NHS, NKIRAS1, NOAZFP, NPIPB15, NR1D1, NR1H3, NSMAF, OSER1, OXTR, P4HA1, P4HTM, PAGE2B, PAX5, PCED1A, PCSK5, PDE10A,
PDE1C, PDPR, PER3, PHF21B, PITPNC1, PLEKHH1, PMS2P3, POLR1HASP, PPP1R13B, PPP4R1L, PRKAA2, PRKCH, PSD, PTGES3L-AARSD1, PTGS1, RANBP17, RASGRF1, RASGRP1, RC3H2, REPS2, RNF121, RNF24, RNF39, ROR1, RORA,
RP11-468E2.4, RP11-863K10.4, RRAGD, RUFY2, RUNDC3A, SAMD10, SCAPER, SCRT1, SDK1, SFMBT1, SH2B2, SH3BP5, SH3TC1, SIM2, SLC13A3, SLC16A12, SLC25A30, SLC39A10, SNAPC1, SNTB1, SORBS1, SPTAN1, STX12, SYNE1, SYT5,
TAFA5, TBC1D3L, TCAM1P, TCTN1, TEF, TFEB, TGFA, TGM4, THRB, TJP2, TMEM198, TNXB, TOGARAM1, TPP2, TRAPPC6A, TRIM7, TRIML2, TRPV3, TTC1, TTC21A, TTYH2, TWIST2, TXNIP, UBAP1L, UBE2F,
UBE2QL1, UHRF2, ULK4, UNG, UST, VPS33B, VPS50, VWCE, WDSUB1, WIPF3, WNK3, XK, YPEL2, YPEL5, ZFHX2, ZFP30, ZFPM1, ZFYVE9, ZMAT3, ZNF283, ZNF416, ZNF554, ZNF555, ZNF667, ZSWIM8

Down-regulated or lower (250):
KIFC1, ACTB, HOXC11, HYOU1, GMPPA, SOX12, FZD7, ARL6IP6, TUBA1B, RPL9P8, RPS5, THOC6, AQP1, MTHFD1, FDFT1, NUTF2, MSMO1, H3-3B, SLC25A5, RPLP0, TUBA4A, THSD7B, MAT2B, PRKAR1B, HSPB3,
ATP5MC2, MAGEA4, NRAS, SRGAP2, ZMYND8, BCL9, PCDHA10, NOG, METAP1D, PDCD4, PTMA, UBE4B, RPL4, STIL, ACAD9, IDI1, LDLR, ACAA2, DCPS, LTBP1, TESMIN, APRT, FAAP24, NXN, TRIM59,
CCNF, STARD8, ATG9A, IARS2, YEATS4, KLF6, H2AX, SLCO2B1, GAA, ARMH4, RNF122, CHST4, COX7B, PYURF, CNTNAP2, OAF, CA5BP1, C2orf68, SHMT1, MRPL52, ALCAM, NRSN2, SNRNP35, ARL2, RPS14,
IGF2BP1, PCLAF, EBP, PPIB, ITGA4, CBX2, PPIA, SPAG5, CDC20, HOXB13, CCDC97, LPIN1, RBM14, TGFBR3, EXPH5, CHCHD5, PROCR, UFC1, KCNJ8, NAT14, EMP3, RXRB, SLC61A1, TUBB4A, RAN,
MPG, RPL13A, ADGRE1, ADISSP, QARS, SBSN, PDIA4, PFN1, YWHAH, CDH24, KRT75, CTSC, RP11-49K24.6, SMS, POGK, FZD2, ANXA6, ZBED3, ORC1, KIF18B, TLX2, C18orf32, MAST1, PIMREG, NFATC4,
C19orf12, SREBF1, INSIG1, DIO2, ZNF367, FJX1, CSRP3, DNAJC9, KDM4A, CTCF, CLIC1, ATXN7L3, CTC-360G5.8, VCP, EXOSC1, PCBP1, DNMT3B, PLIN3, SNRPD2, SRD5A3, LRRC3, SLC66A3, CPPED1, DHRS2, SERPINH1,
DEPDC1B, ZBTB22, FADS1, ID3, RPL6, CHP1, COXFA4, PIK3R3, KLHDC8B, TOR4A, CYB5B, CYBRD1, ATP5F1A, CENPO, HS1BP3, RPL27A, POP1, RPL22L1, RPL3, GRK6, STEAP3, SREBF2, NF1P4, ADGRG1, RPL19,
P3H4, TRIB2, RPS3, EAF2, EPB41, RPUSD3, SPATA33, QPRT, ID1, LNP1, AGTRAP, NSDHL, LSM2, CDC25B, AKT2, KBTBD4, PMP22, MAN1A1, ACAT1, OGG1, DTYMK, HSPA5, MRPS16, PRDX4, SNRPG,
ADSL, NBDY, S100A6, ATIC, MYH15, PNRC2, RPS13, PLPP2, COX20, ESPL1, SQLE, ALDH16A1, REX1BD, RPS6, TBCB, RPL15, KRT8, TUBA1C, NIPSNAP2, HSD17B11, DHCR24, ARHGEF10, SEZ6L2, MLLT11, UBALD2,
SMIM11B, U47924.6, SEPHS1, HOXB7, CALHM5, PAK1IP1, RPL10, SLC25A43, DNPH1, CABYR, PNRC1, PKIA, VGF, SUMO3, MRPL22, RAD54L, DPM3, ATOH8, ARID3A, PCDHB5, PCDHB11, IRF2BPL, INSYN2B, TXN2, CS

Gene list: Omomyc Blunts Characteristic Myc-Dependent GSE77328 1
Study: GSE77328
